alimemazine-2736
Homo sapiens, Harmonizome dataset CMAP Signatures of Differentially Expressed Genes for Small Molecules

Set type: small molecule perturbation
Association: gene-small molecule associations by differential expression of gene following small molecule perturbation
Measurement: gene expression by microarray

Increased expression (95):
SSX1, SCAND2P, CEMP1, STATH, LLGL1, HSD3B2, HPR, TOP6BL, TMEM212, SIX3, SRPK3, CD80, PLCB1, H2BC15, SIM2, GABBR2, GRIA3, FLJ11292, RGS12, TGFB1, ALOX15B, CD79B, MDM2, IL12B, UBE3A,
AGPAT4, CACNB4, MYOC, H2BC11, PDE4DIP, GNRH1, HEG1, FAM106A, EHD2, CNNM4, POLH, NTRK3, SPACA9, SPTLC3, HTR3B, ACAN, PRB1, HOXD10, TBX5, PSG1, PKP2, IL7R, PTGER3, ZNF440, FGFR2,
OCM2, NRG1, CCL19, GATA4, APOA4, MYO6, GUCA2A, PAPOLB, FHL1, ALDOB, CNTNAP2, TNP2, SLC9A3, HLA-DOA, GLRA2, PTPN12, H2AJ, SNAPC3, PCDHGB6, CEACAM1, H2AC14, PLPP3, GRM8, C11orf16, IGHM,
CST1, SFTPA2, APBB2, DSCAM, PICALM, MSX2, INHBA, PLCH1, MAP7, IGHA1, NLGN1, CD6, TSKU, ALDOAP2, RBP3, SNCG, IL1RN, MYLK, SLCO2A1, CSHL1

Decreased expression (100):
- A4GNT (alpha-1,4-N-acetylglucosaminyltransferase)
- ACADSB (acyl-CoA dehydrogenase short/branched chain)
- ACBD4 (acyl-CoA binding domain containing 4)
- ACVR2B (activin A receptor type 2B)
- ALKBH4 (alkB homolog 4, lysine demethylase)
- APBB1IP (amyloid beta precursor protein binding family B member 1 interacting protein)
- APOBEC3C (apolipoprotein B mRNA editing enzyme catalytic subunit 3C)
- APOLD1 (apolipoprotein L domain containing 1)
- ATP7B (ATPase copper transporting beta)
- AXIN1 (axin 1)
- BMERB1 (bMERB domain containing 1)
- CCDC57 (coiled-coil domain containing 57)
- CCDC71 (coiled-coil domain containing 71)
- CFP (complement factor properdin)
- CLCN5 (Cl-/H+ antiporter 5)
- CTRL (chymotrypsin like)
- CTSD (cathepsin D)
- DDX31 (DEAD-box helicase 31)
- DEPDC5 (DEP domain containing 5, GATOR1 subcomplex subunit)
- DNAJC1 (DnaJ heat shock protein family (Hsp40) member C1)
- DYNC2H1 (dynein cytoplasmic 2 heavy chain 1)
- EFNA3 (ephrin A3)
- ENO3 (enolase 3)
- ENTPD7 (ectonucleoside triphosphate diphosphohydrolase 7)
- FBXW4P1 (F-box and WD repeat domain containing 4 pseudogene 1)
- FOXO4 (forkhead box O4)
- GABRA4 (gamma-aminobutyric acid type A receptor subunit alpha4)
- GDPD3 (glycerophosphodiester phosphodiesterase domain containing 3)
- GK3 (glycerol kinase 3)
- GPATCH2L (G-patch domain containing 2 like)
- GTF2IRD1 (GTF2I repeat domain containing 1)
- H1-4 (H1.4 linker histone, cluster member)
- ICAM5 (intercellular adhesion molecule 5)
- IGFBP2 (insulin like growth factor binding protein 2)
- INO80D (INO80 complex subunit D)
- IPO8 (importin 8)
- KANSL1L (KAT8 regulatory NSL complex subunit 1 like)
- KIAA0753 (KIAA0753)
- KLF3 (KLF transcription factor 3)
- KLHL27 (kelch like family member 27)
- LHFPL2 (LHFPL tetraspan subfamily member 2)
- LRP2 (LDL receptor related protein 2)
- MAPKBP1 (mitogen-activated protein kinase binding protein 1)
- MTCP1 (mature T cell proliferation 1)
- MXD3 (MAX dimerization protein 3)
- N4BP2L2-IT2 (N4BPL2 intronic transcript 2)
- NINJ2 (ninjurin 2)
- NNAT (neuronatin)
- NUDT18 (nudix hydrolase 18)
- OXCT2 (3-oxoacid CoA-transferase 2)
- PADI2 (peptidyl arginine deiminase 2)
- PAK1 (p21 (RAC1) activated kinase 1)
- PCDHGA8 (protocadherin gamma subfamily A, 8)
- PCDHGB5 (protocadherin gamma subfamily B, 5)
- PDE6H (phosphodiesterase 6H)
- PIN1 (peptidylprolyl cis/trans isomerase, NIMA-interacting 1)
- PIR (pirin)
- PLA2G12A (phospholipase A2 group XIIA)
- PLD3 (phospholipase D family member 3)
- PRAMEF11 (PRAME family member 11)
- PRR7 (proline rich 7, synaptic)
- PRSS12 (serine protease 12)
- REC8 (REC8 meiotic cohesin complex component)
- RELB (RELB proto-oncogene, NF-kB subunit)
- RELN (reelin)
- RFPL3S (RFPL3 antisense)
- RGS19 (regulator of G protein signaling 19)
- RHOB (ras homolog family member B)
- RPL10L (ribosomal protein L10 like)
- SIGLEC15 (sialic acid binding Ig like lectin 15)
- SIRAL2 (SIR2 antiphage like 2)
- SLC12A5 (solute carrier family 12 member 5)
- SLC16A6 (solute carrier family 16 member 6)
- SMG1 (SMG1 nonsense mediated mRNA decay associated PI3K related kinase)
- SPAG1 (sperm associated antigen 1)
- SPATA2L (spermatogenesis associated 2 like)
- STAG3L4 (STAG3 cohesin complex component like 4 (pseudogene))
- STARD5 (StAR related lipid transfer domain containing 5)
- STX1A (syntaxin 1A)
- SUSD5 (sushi domain containing 5)
- THEM6 (thioesterase superfamily member 6)
- THRAP3 (thyroid hormone receptor associated protein 3)
- TMEM209 (transmembrane protein 209)
- TMEM53 (transmembrane protein 53)
- TNFRSF12A (TNF receptor superfamily member 12A)
- TOM1 (target of myb1 membrane trafficking protein)
- TOR4A (torsin family 4 member A)
- TTLL1 (TTL family tubulin polyglutamylase complex subunit L1)
- UAP1L1 (UDP-N-acetylglucosamine pyrophosphorylase 1 like 1)
- USP6NL (USP6 N-terminal like)
- VPS33A (VPS33A core subunit of CORVET and HOPS complexes)
- VPS50 (VPS50 subunit of EARP/GARPII complex)
- XYLT2 (xylosyltransferase 2)
- ZFHX4 (zinc finger homeobox 4)
- ZNF225 (zinc finger protein 225)
- ZNF34 (zinc finger protein 34)
- ZNF675 (zinc finger protein 675)
- ZNF778 (zinc finger protein 778)
- ZNF787 (zinc finger protein 787)
- ZNHIT2 (zinc finger HIT-type containing 2)
